DRD5
Homo sapiens, Harmonizome dataset LINCS L1000 CMAP CRISPR Knockout Consensus Signatures

dopamine receptor D5. This gene encodes the D5 subtype of the dopamine receptor. The D5 subtype is a G-protein coupled receptor which stimulates adenylyl cyclase. This receptor is expressed in neurons in the limbic regions of the brain. It has a 10-fold higher affinity for dopamine than the D1 subtype. Pseudogenes related to this gene reside on chromosomes 1 and 2. [provided by RefSeq, Jul 2008] (NCBI Entrez Gene Database, 1816)

Link: https://ncbi.nlm.nih.gov/gene/1816
Set type: gene perturbation
Association: gene-gene associations by differential expression of gene A following perturbation of gene B
Measurement: gene expression by L1000 assay

Increased expression (249):
DNAJA3, KRT17, PHACTR2, TXLNA, EGR1, MET, TGFBI, PMP22, SPRED2, S100A2, ELP1, ZBTB35, SLIT2, TNS3, EIF4G1, CXCL10, AKR1B10, ASNS, C1QA, BST2, SOX9, MAN2A1, CXCL13, HSPA1A, ABCC3,
OGT, LIMA1, HOPX, COL4A5, NIT1, MFAP4, LAMB3, LGALS3BP, RIN2, SLC7A11, TRIO, SLCO4A1, MMP2, PAFAH1B1, MTUS1, SYNM, C1QB, SERPING1, ADARB1, IL32, COL15A1, TRIB3, STIP1, STC2, SRSF1,
HSPB8, CA2, SLC16A1, MYC, KANK2, KRT14, DUSP5, PPFIA1, STAT3, EGR2, TNFRSF10B, PAPOLA, GEM, CREB1, FOXF1, DIO2, NNT, SUB1, SLC39A14, NBPF10, BTBD3, MTA1, ADIPOR2, KPNB1, ACADVL,
IDH3A, SLC38A1, MKNK1, FHL2, RBM26, KTN1, EPHA2, KRT16, DDX3X, TENT5A, ANKRD10, GOLGA8A, ABHD3, MN1, ACTN4, ACTB, EZR, HSPA9, TCERG1, NOTCH2, CCND1, GABRE, NEAT1, ETS2, MSX1,
PLAGL2, HSPA4L, SOCS1, CCNL2, NPC1, PCDH17, SPRR2B, TARS1, TBX3, RBPMS, KRT18, TXNRD1, ANXA3, PDE3B, CXCL9, LUC7L3, IRS1, MTRR, TNC, GBP1, SFN, WWC3, GOLM1, CADM1, PCGF3,
COL4A2, PEG10, DNMT1, CAV1, TIMP3, PGGHG, GNAS, CYTH1, CHMP7, MAGEA1, GLA, SIK1, MAGEA3, FOXF2, TMEM165, DROSHA, NAA15, OSBPL10, PCMTD2, RHOBTB3, TMEM259, COL5A1, ANO1, KIAA0232, BCAR3,
BMI1, RBM5, ATF7IP, NIPBL, TYMP, ARMCX3, DLG1, DYNLL1, JUNB, EIF4G3, CD55, SFTPB, ARHGAP12, RPL10, PDGFC, CCN3, PFN2, KMT5B, MED13, PNN, PDGFD, IFI44L, EXOC7, NOP2, RCOR1,
LAPTM4B, PANK3, EDRF1, TNFRSF1A, FBN2, SLC39A6, CDC37, PRSS23, DRAM1, SDC4, VPS72, TENT4A, FNDC3B, UBR4, H2BC12, MRPS30, CSF1R, ACIN1, C1S, ARHGEF12, FABP4, CCDC86, MAGEA4, RUBCN, SELENOP,
TNKS, PFAS, SPRY1, ATP1B1, TSEN2, PTP4A3, SPATA20, FADS3, LYST, CNN3, MCL1, TGM1, TP53BP2, IL18, FAM193A, ICE1, ASXL1, SETD5, CD70, C4BPB, GLS, PIGG, LGALS8, RBM6, SLC23A2,
PFKP, TASOR2, SENP6, MIR22HG, DGKD, FARSA, CAV2, GRAMD2B, AHCYL1, ZEB1, CCND2, AKAP13, UBE3C, FNBP4, MARCHF6, PPL, CD163, KCTD9, PMM2, ARAP1, PPP4R3A, UBE3B, SH3BP4, DAZAP1

Decreased expression (250):
NEBL, CXCL12, ADD3, LCN2, EPCAM, CALB1, CLDN8, LEFTY1, KRT19, AOC1, MAL, CDH1, MME, ASRGL1, PROM1, DPEP1, FAR2, PECR, SCGB2A1, IPO13, S100A9, BPHL, PCSK1N, COG7, BAMBI,
HTRA1, ERAP2, BHLHE41, RARRES1, PADI2, NT5E, RGS10, SLC1A1, MMP1, GRB7, DAXX, AGTR1, SLC44A4, S100A8, ESRP1, S100P, AKT3, SNCA, LXN, VCAN, PRUNE2, CRELD2, LTF, TNNT1, NMRK1,
STEAP1, BCL2A1, CLEC11A, C1orf54, GYPC, RNF144A, FGFR4, CTSD, SSBP2, CLDN3, CRYM, NTS, FXYD2, SLC5A6, RNF128, THBS2, SH3YL1, UMOD, NPIPB3, EMX2, HSD11B2, RNASE6, SLC4A4, IDH2, PRKACB,
TCN1, SOSTDC1, BBOX1, SCN3A, BAX, GPM6B, FST, AHCY, YPEL5, SPARC, PTPRN2, MMP12, THBS1, CYBA, SIRT5, MLF1, ACAT2, IRF6, SYT1, GABRP, DOK5, GREM1, FCN1, AMACR, LPAR6,
QPCT, DNTT, TFPI2, NME5, CST1, EVI2A, SLC39A8, GUCY1A1, TMEM47, SLC12A1, ICAM2, PTK2B, INSM1, PITX3, GPSM3, RAB25, NME4, TERT, CAMP, ACTA2, SLCO4C1, ZNF329, DDX11, BMP7, TFPT,
BCL11A, NUDT9, ID4, INHBA, PYCARD, LZTS3, PIK3IP1, LY86, LY75, ZNF652, FAM107A, CEP15, CTSS, SCGB1D2, ACSM3, CLDN10, ICA1, PPP1R16B, CXADR, ACOX2, SRPX, CD48, GMNN, PAN2, MCTP1,
TFDP2, SPINT1, PPP3CA, FAM171A1, BST1, CLDN7, MUC2, RCAN1, PELI1, ANXA6, CD59, AZIN1, ARL4C, SPINT2, TP53I3, ABCG2, SCNN1A, CSTA, SRGN, GLIPR1, RCBTB2, GRAMD1C, CXCL5, ARL3, PEG3,
TSPAN1, PLN, ATP8B1, ACOT13, CYP1B1, ADAT1, FOS, METRN, ITGA4, LCK, DNAJC7, CD52, TEK, FABP7, EIF4E2, ESR1, CLC, SMAGP, GLYAT, BPI, SIGIRR, KCNJ16, NPHS2, F3, COMMD9,
PITPNC1, SMARCD2, RPS4Y1, GBA3, MZB1, SDC1, DDAH2, SRPX2, COBL, HMGCR, CUTA, MSMO1, ARMCX1, MRPL23, PCP4, ACP5, RGS4, HMGA1, TRAPPC6A, MRPS18A, ASCL1, CAMK2N1, CD300A, LPXN, TDP2,
SKAP2, PODXL, SEMA5A, TRMT2B, ITM2C, FOLR1, ARHGAP15, GPER1, DEF8, TFF1, GLB1L2, CDC42EP3, DCXR, PDIA3, SCNN1B, APOBEC3G, POLR2I, MAP2K6, SLC17A3, SV2A, THEMIS2, CYTIP, MRPS18B, MGAT4A, PAH
